Organism: Mus musculus
Source: Enrichr library Gene Perturbations from GEO
Set type: genes differentially expressed after knockdown, knockout, mutation or overexpression of the named gene
Resource: http://www.ncbi.nlm.nih.gov/geo/

Up-regulated or higher (297):
Cd274 Mcpt4 Crygn Krt6b Clec4a3 Tmc4 Carns1 Il2rg Far2 E430024C06RIK H2-Ab1 Ctss Fa2h Aif1 Cxcl2 Mug3-ps Fgd5 Ifi27l2a Cxcl10 Chi3l1 Relb Sectm1a Bcl2a1a Krt2 Fcgbp
Emc9 Vwa2 Samd9l Cyp2g1 Gk5 Elovl4 Mmp12 Crip1 Pctp Spib Pon3 Rnf125 Clca2 Arhgdib Nudt17 Scd1 Apof Ripply3 Stat1 Xaf1 Il7r Aadac BC100530 Parp10 Irgm1
Clec4a2 Tmem45b Arhgap8 Robo2 Slfnlnc Ear2 Tnnt1 Tnfaip3 Ccl19 Cers4 H2-Q7 Stat5a Coro1a Ddx60 Irf8 Herc6 Ifitm1 Elovl6 H2-DMa Mybph Lhpp H2-T23 Gbp2 Acaa1b BC021614
Atp6v1b1 Ch25h Cyp2f2 Tmigd1 Mgll Clca1 Tppp3 Pth1r Rnase2b Apol7a Serpinb6e AU015536 Cd74 Pira1 Serpinb9 Il18r1 Gem Myo1g Serpinb1a Psme2 Lrrc4 Gbp3 Pglyrp2 Gpr68 Bcl3
Gm16527 Mx1 Xlr4c Krt1 Serpina3g Coch Prss35 Ifih1 Oas3 Slpi Irf1 Niban3 Cxcl9 Adig Cxcl16 Krt16 H2-DMb1 Cd209e Abhd3 Khdrbs3 Itgb2 Paqr7 Cers5 AW112010 Nupr1
Trim30a Tyrobp Casp4 Tlr2 Bcl2l15 Tceal7 Acsbg1 Ifitm3 Nfkbie H2-Aa Havcr2 Ear12 Cyp27b1 Myoz2 Stfa3 Psmb8 Hsd17b12 Fgfbp1 Twist2 Sirpb1a Egfl6 S100a4 Cd207 Aldh3a1 Fbn2
Rdh11 Aadacl2fm1 Ifit1 Ly6e Zmynd15 Bst2 Dtx3l D17H6S56E-5 Ecscr Guca2a Mrgprb1 Igtp Vcam1 Iigp1 Rarres1 Irgm2 Avpr1a Abcc3 Oasl2 Cd52 Trav9d-3 Ubd Nrg4 Ces4a Slc6a4
Cyba B230214O09Rik Lcn2 Gbp8 Mcpt2 Itgax Trim47 Dbp Parp9 Psmb10 H2-T22 Spx 1200016E24RIK S1pr3 P2ry10 Ccl20 Igfbp2 Nfkbia Tnfsf11 Aadacl4fm5 Tapbp Hck Ccdc3 Csprs Oas1a
Degs1l H2-Q6 Serpinb3c Ifi44 AI256396 Pparg Pnpla5 Lcp1 Ldhb Scin Hacd2 Myh8 Gbp10 Plin2 C3 LOC100038947 H2-K1 Usp18 Ltb Ces1d S100a9 Mpeg1 Ccl2 Tap2 Sox18
AU020206 Hsd3b6 Ptpn22 H2-M3 Rasl10a Parp14 H2-Q8 Itgae Ccn3 Sdr16c6 Pxmp4 Ikbke Cd48 Scd3 Frem1 Acox2 Ica1 1200015M12Rik Cidea Parp12 Alox12e 6030422H21Rik Rtp4 Cyp2b10 Oas2
C1s1 Prkcb Ccl1 Acoxl Mgl2 Lilrb4a Il4i1b Ccl21a H2-Eb1 Fcer1g Twist1 LOC100504837 Cyp17a1 Clec7a Isg15 Gzmc Clec4n Igfals Phf11d Icam1 Nlrc5 Tlcd2 Serpinb6b Cyp1a1 Dram1
Eno2 St6gal2 Tapbpl Apol9b Rdh9 Sgpp2 Ifi47 Serpinb6c Cpa3 Psmb9 Agmo Slc15a3 Cyp2e1 Gbp6 Mndal Rab32 Sec14l4 Nmi Ear1 3930401B19Rik Stap2 Atp1b4

Down-regulated or lower (299):
4833428M15Rik, 4930438A08Rik, 5430421N21RIK, 5830408B19Rik, A030003K21Rik, A030005K14Rik, A030005L19Rik, A030014E15Rik, Ace2, Adamts16, Adamts20, Ahsp, AI661453, Aldh1a3, Alox8, Anxa9, Arg1, Ass1, Atp12a, Atp13a4, Atp2c2, Atp6v0d2, AU018091, B130021B11Rik, B3gnt5,
Bambi, BC016579, BC026600, Bhlha9, Bicdl2, Bmp8a, Ca2, Ca6, Cacna2d3, Cadm4, Calhm4, Calhm5, Capn12, Capn8, Ccdc68, Cers3, Chac1, Cldn4, Cldn8, Clu, Cmah, Cnfn, Cpm, Crip3, Crisp1,
Crisp3, Cryba4, Crym, Csdc2, Cth, Ctns, Ctps1, Ctse, Cybrd1, Cyp2s1, Cyria, D2hgdh, D730001G18RIK, Dach1, Dapl1, Dclk3, Dedd2, Dlx1as, Dlx3, Dlx4, Dnase1l2, Dpp4, Dsc2, Dusp14, Dusp2,
Dusp5, Efhd1, Elf5, Entpd3, Ephb1, Fads3, Fbp1, Fgf5, Fhod3, Foxn1, Foxq1, Fxyd4, G6pdx, Gabrp, Gcat, Gja3, Gjb2, Gjb6, Gm14137, Gm17767, Gm7544, Gng4, Gnmt, Gpnmb, Gpr143,
Gpr37, Gprc5a, Gprc5d, Gpx2, Gsdma, Hephl1, Hoxb5os, Hoxc13, Hunk, Il1f10, Ivl, Jmy, Kcne1, Kcnh1, Kcnk16, Kcnk2, Krt18, Krt25, Krt26, Krt27, Krt28, Krt31, Krt32, Krt33a, Krt33b,
Krt34, Krt35, Krt36, Krt39, Krt71, Krt72, Krt73, Krt75, Krt81, Krt82, Krt84, Krt85, Krt86, Krtap1-5, Krtap10-4, Krtap11-1, Krtap12-1, Krtap13-1, Krtap13-22, Krtap14, Krtap15-1, Krtap16-1, KRTAP16-6, Krtap17-1, Krtap19-1,
Krtap19-3, Krtap19-4, Krtap19-5, Krtap19-9b, Krtap2-4, Krtap21-1, Krtap22-2, Krtap26-1, Krtap28-13, Krtap3-1, Krtap3-2, Krtap3-3, Krtap31-1, Krtap4-1, Krtap4-13, Krtap4-16, Krtap4-2, Krtap4-25, Krtap4-6, Krtap4-7, Krtap5-1, Krtap5-2, Krtap5-3, Krtap5-4, Krtap5-5,
Krtap6-1, Krtap6-2, Krtap6-3, Krtap6-5, Krtap6-7, Krtap7-1, Krtap8-1, Krtap9-1, Krtap9-20, Krtap9-22, Krtap9-3, Lap3, LOC100040601, Lpin3, Lrat, Lrrc15, Lrrc75b, Ly6g6d, Lyg2, Lypd5, Lypd6b, Mab21l4, Map3k6, Marchf3, Minpp1,
Mir1931, Mlana, Mt4, Mtcl1, Myzap, Oca2, Otop2, Otub2, Padi1, Padi3, Padi4, Paqr3, Paqr8, Pard6b, Pcdh8, Pdcd5-ps, Ggt1, Pgm1, Pinlyp, Pitrm1, Piwil2, Pla2g2e, Plcxd2, Plk3, Pm20d1,
Pnpla1, Procr, Proser2, Prr5l, Prr9, Prss53, Psors1c2, Rab3ip, Rhpn2, Rnaset2a, Rnf149, Rnf182, Rnf222, Rnf39, Rtkn2, S100a3, Samd5, Sct, Tdh, Selenbp1, Serinc2, Serinc5, Slc16a7, Slc23a3, Slc30a1,
Slc39a8, Slc40a1, Slc4a1, Slc5a8, Slc66a1, Slc6a13, Slc6a19, Slc7a11, Slc7a8, Slc9a2, Slco4c1, Slco5a1, Smad6, Snord89, Sprr1a, Sprr1b, Sprr2h, Sptssb, Srms, St8sia6, Stbd1, Steap1, Stk26, Stox1, Stra6,
Sytl2, Tagln3, Tbc1d30, Tchh, Tchhl1, Tent5b, Tgm3, Tgm6, Tm4sf1, Tm4sf4, Tmem229b, Tmem238l, Tmem62, Tmprss11e, Tmprss11f, Tpd52l1, Tspan6, Tubb3, Uox, Upp1, Vsig8, Wnk4, Zdhhc13, Zfp185

Gene list: Ikbkb OE mouse GSE17511 sample 1181
Study: GSE17511
